Organism: Homo sapiens
Source: Enrichr library LINCS L1000 Chem Pert
Set type: genes differentially expressed after treatment with a drug or compound
Resource: https://clue.io/

Up-regulated or higher (56):
ABHD4 ACLY ACP1 ACTN2 ASGR2 ASRGL1 ATP6V1C1 BRCA2 BTF3P11 BUB1 C1orf56 C5 CASP1 CCL25 CDHR1 CNTN1 CZIB DAG1 DPT ENTPD1 EPAS1 EPN2 ERLIN1 ETV5 EZH1
FAM20B FBN1 FBXL5 FDFT1 FRS3 FSCN1 GAPDH GDI2 GID8 GPRASP1 GRM4 HBEGF HFE HPRT1 HTR1D IARS1 KAZALD1 MAPKAPK5-AS1 MCOLN1 OSER1 POLE2 PRKAG2 PTPRF RALBP1 RPA2
SDHAF3 SSBP2 TAX1BP1 THAP11 TOPBP1 TPM1

Down-regulated or lower (22):
FRS2, ITIH4, ELP4, AFM, CDC40, WNT7A, APMAP, PPWD1, H2BC8, WSB2, NPAS2, ENPP1, ZNHIT2, CTSS, REEP4, TMEM230, HLA-DRA, EEF1D, EDA2R, NPR2, CDC14B, ATP5MJ

Gene list: CPC006 HCC515 24H-cyclosporine-10.0
